# CPC012 VCAP 6H-BRD-K32896438-10.0

Organism: Homo sapiens
Source: Enrichr library LINCS L1000 Chem Pert
Set type: genes differentially expressed after treatment with a drug or compound
Resource: https://clue.io/

Up-regulated or higher (76):
- ABHD2 (abhydrolase domain containing 2, acylglycerol lipase)
- ABL1 (ABL proto-oncogene 1, non-receptor tyrosine kinase)
- ACADL (acyl-CoA dehydrogenase long chain)
- ADH5 (alcohol dehydrogenase 5 (class III), chi polypeptide)
- AGK (acylglycerol kinase)
- AKT1 (AKT serine/threonine kinase 1)
- APOC4 (apolipoprotein C4)
- ARID5B (AT-rich interaction domain 5B)
- ASAP3 (ArfGAP with SH3 domain, ankyrin repeat and PH domain 3)
- ASGR2 (asialoglycoprotein receptor 2)
- ATP2B1 (ATPase plasma membrane Ca2+ transporting 1)
- AURKA (aurora kinase A)
- BIN3-IT1 (BIN3 intronic transcript 1)
- BRCA2 (BRCA2 DNA repair associated)
- BSPRY (B-box and SPRY domain containing)
- C5 (complement C5)
- CACNA1I (calcium voltage-gated channel subunit alpha1 I)
- CACNG4 (calcium voltage-gated channel auxiliary subunit gamma 4)
- CACNG5 (calcium voltage-gated channel auxiliary subunit gamma 5)
- CADM4 (cell adhesion molecule 4)
- CCDC91 (coiled-coil domain containing 91)
- CCHCR1 (coiled-coil alpha-helical rod protein 1)
- CCL25 (C-C motif chemokine ligand 25)
- CDH4 (cadherin 4)
- CNOT3 (CCR4-NOT transcription complex subunit 3)
- COPZ2 (coat protein complex I subunit zeta 2)
- CORO1A (coronin 1A)
- COX7B (cytochrome c oxidase subunit 7B)
- DHRS2 (dehydrogenase/reductase 2)
- DICER1 (dicer 1, ribonuclease III)
- DPM3 (dolichyl-phosphate mannosyltransferase subunit 3, regulatory)
- EDA (ectodysplasin A)
- EDNRB (endothelin receptor type B)
- EI24 (EI24 autophagy associated transmembrane protein)
- FAIM (Fas apoptotic inhibitory molecule)
- FOXC2 (forkhead box C2)
- GADD45A (growth arrest and DNA damage inducible alpha)
- GLP2R (glucagon like peptide 2 receptor)
- GNAI3 (G protein subunit alpha i3)
- GRID2 (glutamate ionotropic receptor delta type subunit 2)
- H2BC4 (H2B clustered histone 4)
- HSP90B1 (heat shock protein 90 beta family member 1)
- HSPH1 (heat shock protein family H (Hsp110) member 1)
- IGFBP1 (insulin like growth factor binding protein 1)
- IL1R1 (interleukin 1 receptor type 1)
- MELK (maternal embryonic leucine zipper kinase)
- MNAT1 (MNAT1 component of CDK activating kinase)
- NAXD (NAD(P)HX dehydratase)
- NOTCH1 (notch receptor 1)
- ODR4 (odr-4 GPCR localization factor homolog)
- P4HA2 (prolyl 4-hydroxylase subunit alpha 2)
- PHGDH (phosphoglycerate dehydrogenase)
- PLP1 (proteolipid protein 1)
- PLS3 (plastin 3)
- PLXDC1 (plexin domain containing 1)
- PLXNA1 (plexin A1)
- PLXNB1 (plexin B1)
- PODXL (podocalyxin like)
- RBM15B (RNA binding motif protein 15B)
- RFPL2 (ret finger protein like 2)
- RFX1 (regulatory factor X1)
- RGS5 (regulator of G protein signaling 5)
- RIMS2 (regulating synaptic membrane exocytosis 2)
- RNASEH2A (ribonuclease H2 subunit A)
- RRP8 (ribosomal RNA processing 8)
- SERPINB3 (serpin family B member 3)
- SLC29A1 (solute carrier family 29 member 1 (Augustine blood group))
- SLC38A6 (solute carrier family 38 member 6)
- SNCA (synuclein alpha)
- SPAG7 (sperm associated antigen 7)
- SPPL2B (signal peptide peptidase like 2B)
- SQLE (squalene epoxidase)
- SRPK3 (SRSF protein kinase 3)
- SSTR3 (somatostatin receptor 3)
- TMEM97 (transmembrane protein 97)
- ZNF586 (zinc finger protein 586)

Down-regulated or lower (11):
- MAPK13 (mitogen-activated protein kinase 13)
- BBIP1 (BBSome interacting protein 1)
- ITGA2B (integrin subunit alpha 2b)
- PDLIM4 (PDZ and LIM domain 4)
- CEP290 (centrosomal protein 290)
- PAH (phenylalanine hydroxylase)
- DRAM1 (DNA damage regulated autophagy modulator 1)
- TNFAIP8 (TNF alpha induced protein 8)
- TGM1 (transglutaminase 1)
- KCNJ12 (potassium inwardly rectifying channel subfamily J member 12)
- PRDM4 (PR/SET domain 4)
